CPD003 MCF7 24H-sertaconazole nitrate-10.0
Homo sapiens, Enrichr library LINCS L1000 Chem Pert

Set type: genes differentially expressed after treatment with a drug or compound
Resource: https://clue.io/

Up-regulated or higher (55):
DHRS2, ZNF84, ITGB5, ZNF839, PLSCR2, POLR1HASP, SPINK2, ENPP1, ZYX, BHLHE40, ZSCAN12, ZRSR2, SLC30A10, POU5F1P4, AMDHD2, ABCA5, PLXNA1, CDC14B, PROS1, ADCY9, PPIA, ZNHIT1, BTF3P11, EAPP, ZPBP,
CALU, ATP8A1, MISP, SNCA, ADARB1, B9D2, VGLL4, ZNRF4, HNRNPA3, KCNK5, SLC29A1, PSMB5, KAZN, DYRK1B, ZNF93, RFC5, ZP2, PTPN21, SLC3A2, OGFOD3, ABCA6, EYA2, DSG2, CALM1, PPFIBP2,
NPR1, CAMLG, AGK, ACTL7A, FFAR2

Down-regulated or lower (24):
- STMN1 (stathmin 1)
- CES3 (carboxylesterase 3)
- HSPH1 (heat shock protein family H (Hsp110) member 1)
- RAB31 (RAB31, member RAS oncogene family)
- CHML (CHM like Rab escort protein)
- IGHM (immunoglobulin heavy constant mu)
- ZC2HC1C (zinc finger C2HC-type containing 1C)
- P2RY13 (purinergic receptor P2Y13)
- PLEKHH3 (pleckstrin homology, MyTH4 and FERM domain containing H3)
- ASB4 (ankyrin repeat and SOCS box containing 4)
- GPX7 (glutathione peroxidase 7)
- CLEC1B (C-type lectin domain family 1 member B)
- DDX19A (DEAD-box helicase 19A)
- ALDH9A1 (aldehyde dehydrogenase 9 family member A1)
- GFI1B (growth factor independent 1B transcriptional repressor)
- ALDOA (aldolase, fructose-bisphosphate A)
- CCNC (cyclin C)
- STAT5B (signal transducer and activator of transcription 5B)
- ACTB (actin beta)
- BHMT2 (betaine--homocysteine S-methyltransferase 2)
- MOG (myelin oligodendrocyte glycoprotein)
- WASHC3 (WASH complex subunit 3)
- ECHDC1 (ethylmalonyl-CoA decarboxylase 1)
- RETREG2 (reticulophagy regulator family member 2)
